# Theiler Virus-Mediated Immunopathology Organ-Specific GSE120041 1

Organism: Mus musculus
Source: Enrichr library RNAseq Automatic GEO Signatures Mouse
Set type: genes differentially expressed between conditions of a GEO RNA-seq study

Up-regulated or higher (250):
Adar, Adora3, AI607873, Aldh1l1, Angpt1, Ankfy1, Apod, Apol10b, Asah1, Ascc3, AW011738, Axl, B2m, BC147527, Bst2, Btf3, C1qa, C1qc, C4b, Ca13, Capn3, Ccl9, Cd14, Cd33, Clptm1l,
Cmpk2, Cmtm6, Cmtr1, Cpne3, Csf1r, Csf3r, Ctso, Ctss, Cx3cr1, Ddx24, Ddx60, Dhx58, Dtx3l, Eef1b2, Eif1a, Eif2ak2, Erap1, Erp29, F11r, Fau, Fcgr1, Gbp3, Gbp7, Gch1, Gcnt1,
Gm10275, Gm12191, Gm18301, Gm43302, Gm5431, Gm5970, Gm6548, Grn, Gvin-ps2, Gvin1, Gvin2, Gvin4, H2-D1, H2-K1, H2-Q4, H2-T10, H2-T22, H2-T24, H2-T27, Helz2, Herc6, Hexb, Icosl, Ifi27, Ifi27l2a,
Ifi44, Ifih1, Ifit1, Ifit2, Ifit3, Ifit3b, Ifitm3, Il18, Il1a, Inpp4b, Irf7, Irf9, Irgm1, Isg15, Itm2b, Kcnk6, Lacc1, Lair1, Lamp2, Lgals3bp, Lgals8, Lgals9, Liph, Lpcat2, Ly6a,
Ly6c1, Ly6e, Man2b1, Marchf5, Mcur1, Mef2c, Mitd1, Morc3, Mpeg1, Mx2, Nmi, Naca, Naip6, Nampt, Npc2, Npnt, Ntpcr, Oas1b, Oas1c, Oasl2, Ogfr, Olfml3, Osmr, Parp10, Parp12,
Parp14, Parp9, Pcgf5, Phyh, Pld4, Plekhf2, Plgrkt, Plscr2, Pml, Pnpt1, Pros1, Psma3, Psmb10, Psmb3, Psme1, Psme2, Ptgs1, Rack1, Rbm43, Rigi, Rnasel, Rnf114, Rnf135, Rnf213, Rnf31,
Rpl11, Rpl13, Rpl13a, Rpl15, Rpl24, Rpl27, Rpl27a, Rpl30, Rpl32, Rpl36, Rpl36a, Rpl37, Rpl38, Rpl39, Rpl6, Rpl7, Rpl9, Rplp0, Rplp2, Rps11, Rps12-ps3, Rps13, Rps15a, Rps17, Rps18,
Rps19, Rps20, Rps21, Rps23, Rps25, Rps27, Rps4x, Rps5, Rps7, Rps8, Rps9, Rtcb, Rtp4, S100a6, Samd9l, Sat1, Scarb2, Sdcbp, Selplg, Serinc3, Serp1, Shisa5, Skil, Slco2b1, Slfn5,
Slfn8, Slirp, Snx5, Sowahc, Sp100, Spats2l, Sppl2a, Stat1, Stat2, Tap1, Tap2, Tapbp, Tbrg1, Tbxas1, Tdrd7, Tent4a, Tent5a, Tifa, Tifab, Tlr3, Tmem119, Tmprss2, Tmsb4x, Tor1aip1, Tor1aip2,
Tor3a, Trafd1, Trex1, Trim12c, Trim21, Trim25, Trim26, Trim30a, Trim30b, Trim30d, Trim34a, Trim34b, Trim5, Trim56, Tut7, Uba7, Ube2l6, Usf1, Usp18, Vcam1, Xaf1, Zc3hav1, Zfas1, Znfx1, Zup1

Down-regulated or lower (250):
4930432E11Rik, 6430548M08Rik, Abat, AC152063.15, Acot11, Acsl6, Adam23, Adarb1, Adcy2, Adcy5, Adgrl1, Aff2, Agap1, Agl, Ahcyl2, Akap5, Aldh5a1, Amot, Ank1, Ank3, Ankrd13b, Ankrd26, Apln, Appl2, Arhgap21,
Arhgef19, Arhgef9, Arnt2, Asic1, Atp1a2, Atp2b2, Atxn2, Auts2, Bcl7a, Begain, Brsk1, Btbd17, Ca3, Cacna1b, Cadps, Caln1, Camk2a, Camk2b, Camta1, Card10, Ccdc136, Ccdc177, Cdh22, Celf5, Cep170b,
Chd3, Chd5, Col24a1, Coro2b, Coro6, Cplx1, Cplx2, Cpm, Cpne9, Cracd, Csdc2, Csrnp2, Ctdspl, Ctif, Cux2, Cxcl12, Dennd2a, Dennd5b, Dffa, Cit, Diras2, Dlgap3, Dscam, Dzank1, Dzip1,
Elavl3, Elfn2, Epb41l3, Epha10, Epha5, Evi5l, Faim2, Fam131a, Fasn, Fbxl16, Fbxl18, Fbxo21, Fbxo41, Fgf1, Flrt1, Frmpd3, Galnt17, Gba2, Gfod1, Gid4, Glra1, Gm15185, Gm3052, Gng7, Gprc5b,
Grin1, Grin3a, Grm4, Gspt2, Habp4, Hapln4, Hipk4, Homer2, Hs6st1, Igsf3, Ina, Iqsec3, Itsn1, Jph4, Kcna1, Kcnh1, Kcnh2, Kcnj10, Kcnq2, Kif1b, Kif1c, Kif21a, Kif26b, Kif3a, Kif3c,
Kif5a, Kif5c, Lgi2, Lhfpl4, Limch1, Lingo1, Lonrf2, Lpin1, Lrrc75b, Lrrn2, Ltbp4, Luzp1, Lyrm9, Magi1, Magi2, Map1b, Map3k10, Map6, Map7d2, Mapk8ip3, Mapt, Marf1, Mark1, Mast1, Lpcat4,
Mcf2l, Mgat3, Mical3, Mtcl1, Mturn, Mtus2, Myh10, Nacad, Nat8f4, Ncs1, Nefh, Nefm, Ntm, Panx2, Pcdhgb1, Pcyt1b, Pde8b, Peg3, Peli3, Phf24, Phkg1, Phospho1, Plcb1, Plekhb1, Plekhd1,
Plppr2, Pnma8b, Pnma8c, Ppip5k1, Ptch1, Ptpn5, Ptpru, Pygo1, Rab11fip3, Rab11fip4, Rab6b, Rapgefl1, Rasgrf1, Rassf8, Rbfox2, Rbfox3, Rgs7bp, Rimkla, Rnf157, Rnf214, Rps6ka2, Rtn3, Sbk1, Scn8a, Scrt1,
Setd7, Sh3bgr, Slc29a4, Slc35f3, Slc4a4, Slc5a6, Slc6a17, Slc6a9, Slc7a10, Slit3, Slitrk5, Smarcd1, Smpd3, Snap91, Sned1, Sorcs1, Sox21, Spaca6, Spock2, Sptbn4, Srcin1, Ssbp3, Sv2c, Syne1, Syt2,
Syt7, Tacc2, Taok2, Tbc1d9b, Tenm3, Tenm4, Thrb, Tln2, Tmem150c, Tmem151b, Tmem266, Tmem63b, Tpgs2, Trpm3, Tubgcp6, Tyms, Vapb, Vash1, Vwa8, Wasf3, Wdr19, Zfp106, Zfp316, Zfp334, Zfp644

Study: GSE120041
